# GSE134896 0 V 7 PROGESTERONE HUMAN

Organism: Homo sapiens
Source: Enrichr library RummaGEO DrugPerturbations 2025
Set type: genes differentially expressed after treatment with a drug or compound
Resource: https://rummageo.com/

Up-regulated or higher (444):
ASNS, SMOC1, KLF9, VCL, C1QTNF1, CCN4, TSPYL2, GALNT1, PBXIP1, GAS1, CAV1, IRF1, RUNX1T1, IRS2, ALAD, IL23A, MGST1, HS3ST3B1, TXNDC16, NT5DC3, HLA-DPA1, ZDHHC9, GBE1, SPINK13, HIP1R,
SERAC1, MYLIP, SCAND3, AKR1C2, GAREM1, ACSL1, KLF4, SLC46A3, HSD17B11, ALOX15B, SPAG9, DUSP12, ABCG1, RND1, OTUD7B, MARCHF10, TSC22D3, SQOR, PBLD, ZNF331, IRAK3, PPIC, JCAD, EPSTI1, KLHL5,
TEX11, SMIM3, ADD3, TMEM132B, ADPRHL1, C11orf96, RB1CC1, CPM, CERS6, CBX4, NID2, MAP3K8, PLN, PROS1, LAMA2, POLG2, LRRC1, DNAH17, DNAH3, SORBS2, FRAS1, KIF13B, SLCO2A1, JAK1, BMP6,
MGAM, GK, KRT7, CA8, CSF3, GABARAPL1, PRSS23, DPYSL2, ZRANB1, SPIDR, ARG2, TMEM178B, UBD, GPAM, GCLC, PRKCH, SLC7A8, GDF6, ABCA8, CNTN3, UGP2, HSD17B2, FAM53C, H2AZ1, HERPUD1,
SAA2, CRTAC1, ATG14, XBP1, FLRT3, TNFAIP3, OSBP2, MPZL2, APBB3, SORBS1, PDE10A, IGFBP4, MTURN, AVPI1, EBF2, DIO2, GALNT18, CLASP1, PXDN, CES1, TP53BP1, S1PR1, SGPL1, METAP2, ID2,
CHCHD7, ANKLE2, F8, NPC1, AGPAT1, NR4A3, DCHS2, ABCA6, COL4A1, BEST1, TRIM16, YPEL3, IFNGR1, COL17A1, ELAPOR2, CTDSPL, NBPF19, LIMCH1, VAMP1, TM7SF2, PLPP3, PLXND1, RSRP1, SIPA1L2, GPR141,
ITGAV, UNC13A, BDNF, AHCYL1, TIPE3, C1S, ST3GAL1, HGSNAT, STON1, C3, MMP12, LTBP1, LRRK2, CAVIN2, FYN, MAMDC2, DNER, FOXO4, NPTX1, SMIM29, SOD2, PTPRJ, PRDM1, MSRB2, LARP1B,
UBR2, TMEM164, GIMAP2, WASHC2C, SLC7A2, LGMN, CXCL1, PTGS2, ZNF433, BBS10, COL5A2, DCN, ICAM1, MT1E, SLC22A5, KNDC1, PLSCR4, CRISP3, ZDBF2, SLAMF9, MBNL2, SLC44A1, SCEL, ZNF627, POFUT2,
IDO1, ALDH6A1, GBP2, LGALS3, UNC13B, ULBP1, CHPT1, CXCL5, LAMB1, DLX2, ZC3H12A, FZD4, ADAMTS9, DNAJC1, RCSD1, PCYT1A, AREG, SLC38A1, SDK1, CAPN7, AQP9, PDE3A, NUAK1, LUM, CHORDC1,
NR4A1, NFKB2, RNF14, SIDT2, PNRC1, RASSF2, VSIG2, RNF19B, NLGN4X, CCDC107, ATF3, PRICKLE2, ATP1A4, TMEM120B, SGK1, NNMT, COL8A1, RPGR, AGPAT4, SERPINA1, STAT2, ABTB2, RALGAPA1, FOSB, FOSL2,
KCTD16, PRG2, IGFBP7, LDHA, WDR47, PPP1R3B, TRIM22, NDRG1, C1R, ZCCHC17, PLXDC2, CSGALNACT1, CHD6, SEMA5A, AKR1C1, IL7, ALDH3A2, MCF2, DHRS2, ZER1, SLC19A2, SPG11, USP11, CD55, TRMT1L,
ATP11B, FAM167A, MAML3, MTMR3, SEC14L2, SELENOP, CEBPD, INTS6, SDC4, TMEM260, BAMBI, CREG1, NHLH2, GCHFR, MYPN, ZNF189, EOGT, STOM, ABLIM3, PXYLP1, GPX3, ADGRF4, SLC16A12, AKR1C3, FGD4,
EMC3, CHMP1B, CRELD1, EFEMP1, ZNF44, SLC7A5, CFB, PDE7B, JPH2, GTF2IRD2B, GLRX, AKAP13, ABCD3, TGIF1, ENTPD4, COL3A1, LCA5, PTGES, PNPLA8, LDAF1, GAB3, TMTC1, IGFBPL1, TIPARP, NRCAM,
BBS12, ALDH1A1, RNF150, TES, TRIM36, ZNF10, TVP23A, DZIP3, GCNA, CXCL3, PTK7, PDE4D, GSTO2, C1orf115, CCDC157, ASAH1, CTDSP2, SUSD6, COL4A5, PID1, ANKRD1, EPAS1, SERPINB1, SLC39A14, PLEKHA7,
RCAN1, IL36G, ATP1B3, NINJ1, HSD17B6, SVEP1, CASTOR2, BMP1, SIRPA, OTULINL, ANKRA2, ITPKC, TTC21B, ITGA1, TPH2, MFAP3L, DMD, CLDND1, JMY, SERPINE2, STAU2, ITK, LAMA4, IFT25, TUFT1,
PRMT9, EPB41L4B, BCL6, PYGB, EGLN1, PITPNC1, RAPGEF2, GRAMD2B, SRPX2, ROS1, ADI1, RIC1, P4HA3, TANC1, CA12, MT2A, GCC1, STAT5A, PTPRM, MUC13, EPHB3, CCL20, ARRDC3, STX11, RBBP8NL,
DMBT1, MSX2, TP53I3, RAB5B, B4GALT4, NOTCH2NLB, STAT3, S100A10, OLR1, DIXDC1, ITGA5, MS4A7, CADPS2, HOMER2, PER1, MYO1B, PLAT, ABAT, NCOA7, NFIL3, WNT5A, TPRA1, LOC102724428, PIGV, CALCOCO1,
MCTP2, EBI3, ZNF844, CPE, PIEZO2, INSL4, KDM4B, C5AR2, CACNA1C, KDM5A, ENKUR, MANBA, RGS2, MXRA7, YPEL2, CXCL2, CLSTN3, HTRA1, SERPINB9

Down-regulated or lower (568):
PLCXD2, SAMD3, FEN1, ODAD2, RASA3, KPNB1, TCEA3, SINHCAF, RGMB, AGTR1, MELK, FMNL2, STIL, ADGRL2, MACROH2A1, MYH15, RIN1, MOK, STPG1, ZNF850, NUDC, C8orf34, C4orf46, SLC25A21, APBA1,
MYLK, TTL, RTKN2, ADAMTS6, AFAP1, CDCA8, EXT1, PALM3, C14orf132, RGS4, YWHAG, STC1, TRAK1, ALPL, C12orf75, UTP25, FAF1, FKBP1A, SH3RF1, PKP4, SLTM, METAP1, H2BC14, SCFD2, DOCK4,
ZBTB2, IL1A, CKAP2L, OAF, FAR2, VAT1L, COA7, KRT15, RAD18, RBM12, ENC1, FRMPD4, FOXD1, C3orf52, APCDD1L, ITGA6, CCDC50, GMPS, PDGFA, NSMAF, BMPER, LPAR1, CLIP4, HJURP, LRPPRC,
HDAC9, DHX15, PHLDB2, KIF4A, ABL2, PPP1R18, STX3, SELENOT, RAD51D, PFDN2, HTR7, TIMP3, NCEH1, SLC20A1, VDAC1, NCKAP5, LAMC2, FOXL1, ITGA3, AGPAT5, TBC1D1, TMEM237, COL13A1, PRR11, CERK,
ENO2, DLG1, BATF2, PBK, CASP3, TJP2, TSPAN5, SCD, PLK4, DRP2, BRCA1, RNF169, FGF1, CLN6, STC2, MECOM, CENPO, NT5E, SNCAIP, DKC1, AKAP12, ARHGAP18, ITPRID2, IGFBP5, LRRC8C,
PPP5C, CD47, TMEM51, TRIM5, LDLR, RALA, F2RL2, CLEC1B, ZNF365, SERPINB2, AURKA, KIAA1549L, NLRP10, LMO7, VIM, NCF2, FAM168B, HBEGF, UBE2M, AURKB, SLC19A1, NGF, PCLO, NEMP1, CKS1B,
TPM3, TASOR2, SH3BP4, TRHDE, CEP55, GREM1, MSN, TMEM158, FKBP15, PGM2, POLR3A, FYB1, RAB33B, SLC4A4, ORC6, GSDMC, NUDT15, STX1A, CNIH3, PLEK2, RAC2, CNOT9, EXTL3, AFF3, BCAR3,
SCRN1, BUB3, CYBRD1, SZRD1, NR2F2, GPR176, NMNAT2, MMP12, PTPRK, NUP62, SPAG5, CCDC15, PRIM1, EIF5AL1, TBC1D2, DBF4, GABBR2, RNMT, ADAMTS12, RDH5, GRIA1, CHST11, ARHGAP22, PLAU, ADAMTSL1,
FANCI, SMAGP, SUV39H2, ASPH, SERPIND1, SKA3, BMPR1B, FGF5, DCLRE1B, CORO1C, MLLT11, XDH, MGME1, MAP7D3, RGS10, RFWD3, PA2G4, PODXL, SHCBP1, SCG5, CLEC12B, PHF19, SDCCAG8, FIGNL1, ANTXR2,
KIF18A, GALNT6, EMP1, TOMM34, NSUN2, TRPC4, KCNMA1, FAM180A, GJD3, NR3C2, EGR1, MFAP5, H4C15, ANLN, TMEM154, SMURF2, HYI, PNPO, TFDP1, BAIAP2L1, ADRB2, TSPAN14, ACP7, TNFSF8, ABCC9,
FAT3, NCAPG2, SLC29A1, FMNL3, FOXP1, STMN1, FAM111B, MMP1, RPIA, PCOLCE, IFFO2, CCND1, SEPHS1, EPHB2, MOB3B, FCRLB, MBOAT2, ARL4C, GALNT5, FHOD1, PPP1R14B, SCN9A, PHLDA1, SLC4A7, DCBLD2,
NTM, ETS1, ARHGEF28, H1-1, FOXM1, LAMA4, SSTR1, LRRC2, RAB3B, TNFSF4, MAPKBP1, RRM2, NEK6, MFHAS1, CORO2B, PKIA, KPNA2, NF2, TDP1, IGFBP3, KBTBD8, NES, SLF2, MAPKAPK3, CIP2A,
SSRP1, DNPEP, CCL3, LAYN, MTMR1, MARCHF4, TLL1, OTUB2, SUPT16H, UBR7, TMEM200A, CFLAR, MYBL2, NUP155, KITLG, PEA15, ARHGAP21, ABHD10, CEP250, NAA50, C1orf21, BUB1B, TMEM40, FRMD6, SLC38A5,
NEDD4L, KCTD4, SEMA3A, RIN2, AJAP1, TCOF1, CNST, SKA1, MSANTD3, CLIC1, XPO7, DAB2, OSGIN1, SH2B3, SPDL1, TUBB, DOCK10, FUT8, DPF3, MAP3K7CL, PRRX1, HMGA2, VRK1, NRP2, AMIGO2,
SLCO1B3, DLC1, NIPAL3, SEPTIN8, MB21D2, VEGFC, KCNQ5, MGAT5, SPRY2, H2BC4, TLN2, KCNN4, PLK1, CDCA5, CENPU, GPAT3, PBX3, MMP14, PDE4DIP, ATP8A1, GJA1, WDR4, KIF11, TOX4, CD274,
FDPS, E2F8, RACGAP1, ZNF792, ARHGAP19, GPATCH11, ASAP2, ADAM19, EYA3, DYSF, ATP1B1, MCC, SP100, DOK5, LTBP3, KLF11, NTNG2, CACYBP, FRMD4A, KIRREL1, ASB1, PICALM, MAP3K9, PLAUR, ADTRP,
SOAT1, H1-2, TRIO, PEAR1, SSR3, ITGA2, EVI2A, ESM1, FAM171A1, TBX3, RESF1, SLC8A1, CCNE2, NAV3, WSB2, TRAM2, ANGPT1, ATP8B2, IPO5, ZNF185, PXDN, KIFC1, NDC80, FIRRM, DEPDC1B,
MTAP, TUBA1C, ANKRD13A, NSD2, SLC9A7, ASPM, ECI2, LPIN1, SEMA7A, ZWINT, CENPK, MEST, VEPH1, CENPF, METTL1, RFC5, GINS3, EZH2, SPATS2, INSIG1, SYNJ2, SHPK, ZNF554, ETS2, KRT14,
ZNF175, UBTF, INSYN2B, BIVM, DHX34, UBASH3B, SPATS2L, GMNN, JAG1, MTFR2, IGF2BP3, MARCKSL1, SP140, ADGRB3, IL7R, RND3, FZD2, FAM20B, PSMD2, ITM2C, STEAP3, TBC1D4, SLC28A3, IL1B, B4GALT5,
RPF2, LPXN, KIF14, PRR16, GTF2F2, CDK17, OXSR1, FMN2, RBMX, SERPINB7, STARD13, EDN1, SNX9, SH3KBP1, HNRNPAB, GDNF, MGLL, KIF23, DNMT1, PAICS, PLS3, C2CD2, CEP152, PTPRN2, CCNB3,
DUSP6, RAN, HSP90AB1, TSC22D1, CCBE1, HSPH1, PTPRB, HHIP, BCL2A1, CALB2, DSEL, HNRNPF, SWAP70, PRPF38B, HAS2, NRG1, ARHGAP11A, ZFTA, COG1, LRRC38, ARSJ, TCF19, ADGRG6, CEP89, BCCIP,
PIP4K2A, ATP8B1, FERMT1, NRP1, HMGCS1, BMAL2, CEP170, TGM2, ANKRD30B, CAPRIN2, GINS1, DDN, RFTN1, SDC1, E2F7, SACS, GNAZ, RGS3, PPIF, ZNF710, KCNJ15, PTPN22, EIF2AK4, FCRLA, CLMP,
ADRA1D, HMGA1, PLP2, CT45A1, TMCC3, SLC6A6, ERCC6L, MPP4, MAP3K20, IRS1, RNF145, MEAK7, NCAPG, NCAPH, PARM1, GPR39, TGFBR2, CDK4

Study: GSE134896
